# LY-2584702 (tosylate salt)_hTERT-HPNE

Organism: Homo sapiens
Source: Harmonizome dataset Tahoe Therapeutics Tahoe 100M Perturbation Atlas
Set type: drug perturbation
Association: gene-drug perturbation associations by differential expression of gene following drug perturbation
Measurement: gene expression by RNA-seq

LY-2584702 (tosylate salt) perturbation in hTERT-HPNE cell line (Tahoe Therapeutics)

Increased expression (100):
FN1, HMGA2, ADAMTS6, INHBA, HLA-B, HERC4, VIM, HSPA5, GBE1, STC1, COL6A1, KCNMA1, FBN1, LOX, B2M, MMP1, CALR, CD44, ANKRD28, AFF3, MYH9, LIMS1, PAPPA, COL6A2, EIF1,
HDLBP, TTC3, TM4SF1, GREM1, MMP12, TPT1, HSP90B1, SEMA5A, HIPK2, HLA-E, GAPDH, NAV1, CAVIN1, ITGA2, DST, ARHGAP21, INTS6, DNER, ASAP1, RPS8, ZSWIM6, AKAP9, ANTXR2, LRBA, HDAC9,
PITPNC1, BNIP3L, LDHA, NBEAL1, ASCC3, ZBTB38, SAMD4A, GOLGB1, ALCAM, TNFAIP3, EXT1, PLEKHA5, ABL2, MICAL2, FAM114A1, TGFBI, ATM, ENO1, ENO2, PRKG1, CA12, DOCK5, MAGI2, LTBP1, P4HB,
ARHGAP22, GFPT1, NPTX1, IGF2, COL8A1, TMEM165, RABGEF1, ZBTB20, SRRM2, P4HA2, RPL7A, ABCA1, ITPR1, SEC24D, AEBP2, LMAN1, FNIP1, MBD5, DDR2, FRMPD4, ITPR2, PALLD, TFPI2, PIBF1, FSTL1

Decreased expression (100):
- SERPINE1 (serpin family E member 1)
- ELL2 (elongation factor for RNA polymerase II 2)
- FAM13A (family with sequence similarity 13 member A)
- FNDC3B (fibronectin type III domain containing 3B)
- NAMPT (nicotinamide phosphoribosyltransferase)
- ERO1A (endoplasmic reticulum oxidoreductase 1 alpha)
- DCBLD2 (discoidin, CUB and LCCL domain containing 2)
- POTEF (POTE ankyrin domain family member F)
- RNF145 (ring finger protein 145)
- LGALS1 (galectin 1)
- RPLP1 (ribosomal protein lateral stalk subunit P1)
- NALF1 (NALCN channel auxiliary factor 1)
- COL1A2 (collagen type I alpha 2 chain)
- ADGRB3 (adhesion G protein-coupled receptor B3)
- TOP2A (DNA topoisomerase II alpha)
- ZNF292 (zinc finger protein 292)
- MAP4K4 (mitogen-activated protein kinase kinase kinase kinase 4)
- AKAP12 (A-kinase anchoring protein 12)
- RTN4 (reticulon 4)
- PFN1 (profilin 1)
- P4HA1 (prolyl 4-hydroxylase subunit alpha 1)
- FTH1 (ferritin heavy chain 1)
- YWHAZ (tyrosine 3-monooxygenase/tryptophan 5-monooxygenase activation protein zeta)
- HILPDA (hypoxia inducible lipid droplet associated)
- RBPJ (recombination signal binding protein for immunoglobulin kappa J region)
- PLOD2 (procollagen-lysine,2-oxoglutarate 5-dioxygenase 2)
- USP3 (ubiquitin specific peptidase 3)
- RPS6 (ribosomal protein S6)
- RPL34 (ribosomal protein L34)
- UBA6 (ubiquitin like modifier activating enzyme 6)
- RPL35A (ribosomal protein L35a)
- PER1 (period circadian regulator 1)
- TMSB10 (thymosin beta 10)
- SEPTIN11 (septin 11)
- HSPD1 (heat shock protein family D (Hsp60) member 1)
- SLC2A3 (solute carrier family 2 member 3)
- SPAG9 (sperm associated antigen 9)
- YBX1 (Y-box binding protein 1)
- MATR3 (matrin 3)
- HSP90AB1 (heat shock protein 90 alpha family class B member 1)
- IER3 (immediate early response 3)
- PNRC1 (proline rich nuclear receptor coactivator 1)
- S100A6 (S100 calcium binding protein A6)
- CENPF (centromere protein F)
- RYBP (RING1 and YY1 binding protein)
- EPS8 (EGFR pathway substrate 8, signaling adaptor)
- HIF1A (hypoxia inducible factor 1 subunit alpha)
- CALD1 (caldesmon 1)
- CHSY1 (chondroitin sulfate synthase 1)
- RICTOR (RPTOR independent companion of MTOR complex 2)
- HELZ (helicase with zinc finger)
- STAT3 (signal transducer and activator of transcription 3)
- DDIT4 (DNA damage inducible transcript 4)
- ACBD3 (acyl-CoA binding domain containing 3)
- CDK17 (cyclin dependent kinase 17)
- KMT2E (lysine methyltransferase 2E (inactive))
- NEK7 (NIMA related kinase 7)
- ACSL3 (acyl-CoA synthetase long chain family member 3)
- QKI (QKI, KH domain containing RNA binding)
- OXR1 (oxidation resistance 1)
- PRR16 (proline rich 16)
- ARRDC3 (arrestin domain containing 3)
- TIMP1 (TIMP metallopeptidase inhibitor 1)
- PLPP3 (phospholipid phosphatase 3)
- TAX1BP1 (Tax1 binding protein 1)
- MYOF (myoferlin)
- RNF24 (ring finger protein 24)
- PNISR (PNN interacting serine and arginine rich protein)
- NPEPPS (aminopeptidase puromycin sensitive)
- PHIP (PHIP subunit of CUL4-Ring ligase complex)
- CAV1 (caveolin 1)
- SNX9 (sorting nexin 9)
- ZMYM2 (zinc finger MYM-type containing 2)
- ADAM17 (ADAM metallopeptidase domain 17)
- PAFAH1B1 (platelet activating factor acetylhydrolase 1b regulatory subunit 1)
- HNRNPD (heterogeneous nuclear ribonucleoprotein D)
- UBR5 (ubiquitin protein ligase E3 component n-recognin 5)
- PCBP2 (poly(rC) binding protein 2)
- CUL3 (cullin 3)
- CAPZA1 (capping actin protein of muscle Z-line subunit alpha 1)
- NFAT5 (nuclear factor of activated T cells 5)
- HMGB2 (high mobility group box 2)
- NUCKS1 (nuclear casein kinase and cyclin dependent kinase substrate 1)
- TFG (trafficking from ER to golgi regulator)
- PTK2 (protein tyrosine kinase 2)
- TPM3 (tropomyosin 3)
- UBE2E2 (ubiquitin conjugating enzyme E2 E2)
- FHIP1A (FHF complex subunit HOOK interacting protein 1A)
- ATP8B1 (ATPase phospholipid transporting 8B1)
- TNFRSF10B (TNF receptor superfamily member 10b)
- PRKDC (protein kinase, DNA-activated, catalytic subunit)
- SREBF2 (sterol regulatory element binding transcription factor 2)
- PABPN1 (poly(A) binding protein nuclear 1)
- NR4A2 (nuclear receptor subfamily 4 group A member 2)
- ATP11B (ATPase phospholipid transporting 11B (putative))
- ANXA5 (annexin A5)
- RPS2 (ribosomal protein S2)
- PHLDA1 (pleckstrin homology like domain family A member 1)
- MAP4K5 (mitogen-activated protein kinase kinase kinase kinase 5)
- HMGB1 (high mobility group box 1)
